Organism: Homo sapiens
Source: Harmonizome dataset Tahoe Therapeutics Tahoe 100M Perturbation Atlas
Set type: drug perturbation
Association: gene-drug perturbation associations by differential expression of gene following drug perturbation
Measurement: gene expression by RNA-seq

Increased expression (100):
PPP3CA, RBM39, ZNF292, CCNL1, ZFAND3, MLLT10, RTN4, ITGB1, PPP2R2A, WAC, ADAM17, WDR43, RERE, FNBP1L, NPM1, PUM2, HIF1A, PUM1, USP3, RBPJ, UBR5, RNF145, CRIM1, NAMPT, ACTR3,
PDIA6, RPS12, CHN1, SLC2A3, CYRIB, RICTOR, NCKAP1, BCLAF1, TPD52, RPS4Y1, YME1L1, NUP58, HNRNPH3, MTMR3, TRA2A, KHDC4, ECT2, PAWR, COPA, CNOT1, QKI, MAP4K5, HYCC2, FMNL2, NCEH1,
CASC3, NOP58, ADAM9, MIER1, NFAT5, MARCHF6, TPM3, TFG, CNOT6L, SYNCRIP, RPS3, UBA6, KMT2E, RPS2, EWSR1, DHX15, STAM, CDC73, SPOPL, EIF3H, MKLN1, YBX3, SP3, ERO1A, CHD1,
TBL1XR1, BTAF1, ERRFI1, MATR3, PARD3, TIAL1, ENAH, MTF2, VEZT, YTHDC1, RPL23, GNAI1, BMPR1B, UGCG, YTHDF3, AGFG1, PTK2, HNRNPH1, TRA2B, AKAP13, CFAP73, NDUFV2, WTAP, FOXJ3, NUP153

Decreased expression (100):
- GRAMD1B (GRAM domain containing 1B)
- VIM (vimentin)
- GAPDH (glyceraldehyde-3-phosphate dehydrogenase)
- PITPNC1 (phosphatidylinositol transfer protein cytoplasmic 1)
- THSD4 (thrombospondin type 1 domain containing 4)
- PDE4D (phosphodiesterase 4D)
- ACTG1 (actin gamma 1)
- IGF2 (insulin like growth factor 2)
- TM4SF1 (transmembrane 4 L six family member 1)
- TFPI2 (tissue factor pathway inhibitor 2)
- PM20D1 (peptidase M20 domain containing 1)
- AKAP12 (A-kinase anchoring protein 12)
- FTH1 (ferritin heavy chain 1)
- HSP90AA1 (heat shock protein 90 alpha family class A member 1)
- CMIP (c-Maf inducing protein)
- ROBO2 (roundabout guidance receptor 2)
- DYNC1H1 (dynein cytoplasmic 1 heavy chain 1)
- IGFBP3 (insulin like growth factor binding protein 3)
- OSMR (oncostatin M receptor)
- ASPH (aspartate beta-hydroxylase)
- POTEF (POTE ankyrin domain family member F)
- STC1 (stanniocalcin 1)
- PYGL (glycogen phosphorylase L)
- SVIL (supervillin)
- KYNU (kynureninase)
- ITGA2 (integrin subunit alpha 2)
- HDAC9 (histone deacetylase 9)
- WWOX (WW domain containing oxidoreductase)
- TPM4 (tropomyosin 4)
- BICC1 (BicC family RNA binding protein 1)
- S100A6 (S100 calcium binding protein A6)
- AGAP1 (ArfGAP with GTPase domain, ankyrin repeat and PH domain 1)
- ZBTB20 (zinc finger and BTB domain containing 20)
- LDHA (lactate dehydrogenase A)
- EFNA5 (ephrin A5)
- MTHFD1L (methylenetetrahydrofolate dehydrogenase (NADP+ dependent) 1 like)
- MAML3 (mastermind like transcriptional coactivator 3)
- GLIS3 (GLIS family zinc finger 3)
- EGR1 (early growth response 1)
- DOCK5 (dedicator of cytokinesis 5)
- EGFR (epidermal growth factor receptor)
- IER3 (immediate early response 3)
- BASP1 (brain abundant membrane attached signal protein 1)
- MCL1 (MCL1 apoptosis regulator, BCL2 family member)
- EHBP1 (EH domain binding protein 1)
- LOC112694756 (uncharaterized LOC112694756)
- ATXN1 (ataxin 1)
- SYNE2 (spectrin repeat containing nuclear envelope protein 2)
- MAP3K20 (mitogen-activated protein kinase kinase kinase 20)
- VPS13B (vacuolar protein sorting 13 homolog B)
- NAV3 (neuron navigator 3)
- TPT1 (tumor protein, translationally-controlled 1)
- GBE1 (1,4-alpha-glucan branching enzyme 1)
- ASAP1 (ArfGAP with SH3 domain, ankyrin repeat and PH domain 1)
- COXFA4L3 (cytochrome c oxidase associated subunit FA4L3)
- PHLDB2 (pleckstrin homology like domain family B member 2)
- BICD1 (BICD cargo adaptor 1)
- CXCL8 (C-X-C motif chemokine ligand 8)
- MKI67 (marker of proliferation Ki-67)
- SHANK2 (SH3 and multiple ankyrin repeat domains 2)
- ASH1L (ASH1 like histone lysine methyltransferase)
- LOC102724023 (glutamine amidotransferase class 1 domain containing 3B)
- RNF213 (ring finger protein 213)
- USP34 (ubiquitin specific peptidase 34)
- TMSB10 (thymosin beta 10)
- EIF4G3 (eukaryotic translation initiation factor 4 gamma 3)
- NEDD4L (NEDD4 like E3 ubiquitin protein ligase)
- S100A10 (S100 calcium binding protein A10)
- IMMP2L (inner mitochondrial membrane peptidase subunit 2)
- CENPF (centromere protein F)
- DOCK4 (dedicator of cytokinesis 4)
- AGO2 (argonaute RISC catalytic component 2)
- ANXA2 (annexin A2)
- ACTN1 (actinin alpha 1)
- CSGALNACT1 (chondroitin sulfate N-acetylgalactosaminyltransferase 1)
- CAVIN1 (caveolae associated protein 1)
- MYL12A (myosin light chain 12A)
- TFPI (tissue factor pathway inhibitor)
- DST (dystonin)
- MT2A (metallothionein 2A)
- ITFG1 (integrin alpha FG-GAP repeat containing 1)
- SERPINE2 (serpin family E member 2)
- ARPC2 (actin related protein 2/3 complex subunit 2)
- ALCAM (activated leukocyte cell adhesion molecule)
- CDK12 (cyclin dependent kinase 12)
- TUBB (tubulin beta class I)
- RSPO3 (R-spondin 3)
- TBC1D5 (TBC1 domain family member 5)
- TRIP11 (thyroid hormone receptor interactor 11)
- TRAPPC9 (trafficking protein particle complex subunit 9)
- CUX1 (cut like homeobox 1)
- TAS2R14 (taste 2 receptor member 14)
- FLNB (filamin B)
- MYO9A (myosin IXA)
- PCNX4 (pecanex 4)
- EXOC6B (exocyst complex component 6B)
- RAD51B (RAD51 paralog B)
- ZMYND8 (zinc finger MYND-type containing 8)
- NCOA7 (nuclear receptor coactivator 7)
- UBC (ubiquitin C)

Gene set: Tadalafil_NCI-H2030
Tadalafil perturbation in NCI-H2030 cell line (Tahoe Therapeutics)
